Set: Lapatinib ditosylate_SW 1271
Species: Homo sapiens
Database: Harmonizome dataset Tahoe Therapeutics Tahoe 100M Perturbation Atlas
Description: Lapatinib ditosylate perturbation in SW 1271 cell line (Tahoe Therapeutics)
Set type: drug perturbation
Association: gene-drug perturbation associations by differential expression of gene following drug perturbation
Measurement: gene expression by RNA-seq

Increased expression (100):
- HIVEP2 (HIVEP zinc finger 2)
- CRIM1 (cysteine rich transmembrane BMP regulator 1)
- SMAD3 (SMAD family member 3)
- SPTAN1 (spectrin alpha, non-erythrocytic 1)
- FNDC3B (fibronectin type III domain containing 3B)
- FMNL2 (formin like 2)
- SLC2A3 (solute carrier family 2 member 3)
- GLS2 (glutaminase 2)
- DSCAM (DS cell adhesion molecule)
- MBNL2 (muscleblind like splicing regulator 2)
- ERO1A (endoplasmic reticulum oxidoreductase 1 alpha)
- ZSWIM6 (zinc finger SWIM-type containing 6)
- ABTB2 (ankyrin repeat and BTB domain containing 2)
- ANKRD28 (ankyrin repeat domain 28)
- ARRDC3 (arrestin domain containing 3)
- PALM2AKAP2 (PALM2 and AKAP2 fusion)
- CD44 (CD44 molecule (IN blood group))
- ARIH1 (ariadne RBR E3 ubiquitin protein ligase 1)
- EMP1 (epithelial membrane protein 1)
- SMYD3 (SET and MYND domain containing 3)
- POLR2A (RNA polymerase II subunit A)
- ANXA1 (annexin A1)
- IL1RAP (interleukin 1 receptor accessory protein)
- NR4A3 (nuclear receptor subfamily 4 group A member 3)
- YAP1 (Yes1 associated transcriptional regulator)
- RORA (RAR related orphan receptor A)
- FOS (Fos proto-oncogene, AP-1 transcription factor subunit)
- AHR (aryl hydrocarbon receptor)
- LRRC49 (leucine rich repeat containing 49)
- BIRC3 (baculoviral IAP repeat containing 3)
- RALY (RALY heterogeneous nuclear ribonucleoprotein)
- ANO6 (anoctamin 6)
- IPO7 (importin 7)
- UBQLN1 (ubiquilin 1)
- TXNRD1 (thioredoxin reductase 1)
- PABPC1 (poly(A) binding protein cytoplasmic 1)
- ASAP2 (ArfGAP with SH3 domain, ankyrin repeat and PH domain 2)
- ARL15 (ARF like GTPase 15)
- AHCTF1 (AT-hook containing transcription factor 1)
- PHLDB2 (pleckstrin homology like domain family B member 2)
- DERA (deoxyribose-phosphate aldolase)
- MPRIP (myosin phosphatase Rho interacting protein)
- EPAS1 (endothelial PAS domain protein 1)
- RUNX1 (RUNX family transcription factor 1)
- KIAA1328 (KIAA1328)
- TRIO (trio Rho guanine nucleotide exchange factor)
- ATP2B1 (ATPase plasma membrane Ca2+ transporting 1)
- ASPH (aspartate beta-hydroxylase)
- FNIP1 (folliculin interacting protein 1)
- CD59 (CD59 molecule (CD59 blood group))
- GPRC5A (G protein-coupled receptor class C group 5 member A)
- OXSR1 (oxidative stress responsive kinase 1)
- EEF1A1 (eukaryotic translation elongation factor 1 alpha 1)
- ZBTB10 (zinc finger and BTB domain containing 10)
- ARHGAP12 (Rho GTPase activating protein 12)
- SIK2 (salt inducible kinase 2)
- CRY1 (cryptochrome circadian regulator 1)
- GPR107 (G protein-coupled receptor 107)
- APLP2 (amyloid beta precursor like protein 2)
- NUFIP2 (nuclear FMR1 interacting protein 2)
- CDCP1 (CUB domain containing protein 1)
- HIPK3 (homeodomain interacting protein kinase 3)
- SLC6A6 (solute carrier family 6 member 6)
- HSPA8 (heat shock protein family A (Hsp70) member 8)
- TSC22D2 (TSC22 domain family member 2)
- NPTN (neuroplastin)
- KDM4B (lysine demethylase 4B)
- AGO2 (argonaute RISC catalytic component 2)
- SAMD4A (sterile alpha motif domain containing 4A)
- SNRNP200 (small nuclear ribonucleoprotein U5 subunit 200)
- NABP1 (nucleic acid binding protein 1)
- PRPF8 (pre-mRNA processing factor 8)
- VPS13A (vacuolar protein sorting 13 homolog A)
- ATP13A3 (ATPase 13A3)
- JMJD1C (jumonji domain containing 1C)
- PEAK1 (pseudopodium enriched atypical kinase 1)
- PDE8A (phosphodiesterase 8A)
- ATF3 (activating transcription factor 3)
- ABCA5 (ATP binding cassette subfamily A member 5)
- RALGAPA1 (Ral GTPase activating protein catalytic subunit alpha 1)
- GPHN (gephyrin)
- ZNF844 (zinc finger protein 844)
- HERC4 (HECT and RLD domain containing E3 ubiquitin protein ligase 4)
- NUP98 (nucleoporin 98 and 96 precursor)
- EPB41L2 (erythrocyte membrane protein band 4.1 like 2)
- NBEA (neurobeachin)
- IRF1 (interferon regulatory factor 1)
- EHMT1 (euchromatic histone lysine methyltransferase 1)
- KDM2A (lysine demethylase 2A)
- STARD13 (StAR related lipid transfer domain containing 13)
- MYH9 (myosin heavy chain 9)
- FOSB (FosB proto-oncogene, AP-1 transcription factor subunit)
- YME1L1 (YME1 like 1 ATPase)
- FLNA (filamin A)
- P4HA1 (prolyl 4-hydroxylase subunit alpha 1)
- PICALM (phosphatidylinositol binding clathrin assembly protein)
- SPTLC1 (serine palmitoyltransferase long chain base subunit 1)
- ELOF1 (elongation factor 1)
- TOR1AIP2 (torsin 1A interacting protein 2)
- WHRN (whirlin)

Decreased expression (100):
- VIM (vimentin)
- GAPDH (glyceraldehyde-3-phosphate dehydrogenase)
- TMSB10 (thymosin beta 10)
- PTMA (prothymosin alpha)
- HSP90B1 (heat shock protein 90 beta family member 1)
- ZC3HAV1 (zinc finger CCCH-type containing, antiviral 1)
- TPT1 (tumor protein, translationally-controlled 1)
- MT2A (metallothionein 2A)
- HMGA2 (high mobility group AT-hook 2)
- CALM1 (calmodulin 1)
- PRSS23 (serine protease 23)
- HSPA5 (heat shock protein family A (Hsp70) member 5)
- ZBTB20 (zinc finger and BTB domain containing 20)
- IGFBP3 (insulin like growth factor binding protein 3)
- RBM39 (RNA binding motif protein 39)
- ANGPTL4 (angiopoietin like 4)
- PITPNC1 (phosphatidylinositol transfer protein cytoplasmic 1)
- THSD4 (thrombospondin type 1 domain containing 4)
- TPM4 (tropomyosin 4)
- ERC2 (ELKS/RAB6-interacting/CAST family member 2)
- TM4SF1 (transmembrane 4 L six family member 1)
- RPLP1 (ribosomal protein lateral stalk subunit P1)
- TANC2 (tetratricopeptide repeat, ankyrin repeat and coiled-coil containing 2)
- HILPDA (hypoxia inducible lipid droplet associated)
- NAV2 (neuron navigator 2)
- LRRFIP1 (LRR binding FLII interacting protein 1)
- DST (dystonin)
- NT5E (5'-nucleotidase ecto)
- SERPINE2 (serpin family E member 2)
- BZW1 (basic leucine zipper and W2 domains 1)
- LUC7L3 (LUC7 like 3 pre-mRNA splicing factor)
- IER3 (immediate early response 3)
- MARCKS (myristoylated alanine rich protein kinase C substrate)
- GPC6 (glypican 6)
- EIF1 (eukaryotic translation initiation factor 1)
- PNRC1 (proline rich nuclear receptor coactivator 1)
- SPAG9 (sperm associated antigen 9)
- RPL31 (ribosomal protein L31)
- TIMP1 (TIMP metallopeptidase inhibitor 1)
- PGK1 (phosphoglycerate kinase 1)
- RAI14 (retinoic acid induced 14)
- RPL35A (ribosomal protein L35a)
- FTL (ferritin light chain)
- VCL (vinculin)
- ARHGEF28 (Rho guanine nucleotide exchange factor 28)
- KPNB1 (karyopherin subunit beta 1)
- AKAP13 (A-kinase anchoring protein 13)
- UACA (uveal autoantigen with coiled-coil domains and ankyrin repeats)
- ANKRD12 (ankyrin repeat domain 12)
- SDC4 (syndecan 4)
- TPI1 (triosephosphate isomerase 1)
- RSAD2 (radical S-adenosyl methionine domain containing 2)
- CNOT2 (CCR4-NOT transcription complex subunit 2)
- MAP4K4 (mitogen-activated protein kinase kinase kinase kinase 4)
- LDHA (lactate dehydrogenase A)
- SEMA3A (semaphorin 3A)
- PARD3 (par-3 family cell polarity regulator)
- RPS6 (ribosomal protein S6)
- RSF1 (remodeling and spacing factor 1)
- ERBIN (erbb2 interacting protein)
- SIPA1L3 (signal induced proliferation associated 1 like 3)
- MATR3 (matrin 3)
- EIF5B (eukaryotic translation initiation factor 5B)
- S100A9 (S100 calcium binding protein A9)
- AK1 (adenylate kinase 1)
- S100A10 (S100 calcium binding protein A10)
- BBX (BBX high mobility group box domain containing)
- DIP2B (DIP2 acetate--CoA ligase B (putative))
- ACTG1 (actin gamma 1)
- AGAP1 (ArfGAP with GTPase domain, ankyrin repeat and PH domain 1)
- RBM25 (RNA binding motif protein 25)
- RPS8 (ribosomal protein S8)
- TAF15 (TATA-box binding protein associated factor 15)
- BPTF (bromodomain PHD finger transcription factor)
- ATG7 (autophagy related 7)
- IGF2BP3 (insulin like growth factor 2 mRNA binding protein 3)
- FNDC3A (fibronectin type III domain containing 3A)
- IFIT2 (interferon induced protein with tetratricopeptide repeats 2)
- AKAP12 (A-kinase anchoring protein 12)
- RACK1 (receptor for activated C kinase 1)
- TAOK3 (TAO kinase 3)
- SPOCK1 (SPARC (osteonectin), cwcv and kazal like domains proteoglycan 1)
- SEPTIN7 (septin 7)
- FBXO11 (F-box protein 11)
- RPS29 (ribosomal protein S29)
- TBC1D8 (TBC1 domain family member 8)
- H3-3B (H3.3 histone B)
- RPL11 (ribosomal protein L11)
- RPL37A (ribosomal protein L37a)
- RPL19 (ribosomal protein L19)
- MAP1B (microtubule associated protein 1B)
- IMMP2L (inner mitochondrial membrane peptidase subunit 2)
- BTG1 (BTG anti-proliferation factor 1)
- EFNA5 (ephrin A5)
- ARPC2 (actin related protein 2/3 complex subunit 2)
- ENO2 (enolase 2)
- MAP4 (microtubule associated protein 4)
- ZMYND8 (zinc finger MYND-type containing 8)
- YWHAZ (tyrosine 3-monooxygenase/tryptophan 5-monooxygenase activation protein zeta)
- MTHFD1L (methylenetetrahydrofolate dehydrogenase (NADP+ dependent) 1 like)
